Gene set: A549 INIPARIB 10UM 72H
Species: Homo sapiens
Database: Enrichr library Sciplex Drug Perturbation Signatures 2025
Set type: genes differentially expressed after treatment with a drug or compound
Resource: https://jaspar.elixir.no/

Up-regulated or higher (499):
AARS1 ABCC3 ABCD3 ABLIM1 ACBD3 ACER3 ADNP2 AFF1 AGAP1 AGFG1 AGO2 AGO3 AHNAK AK8 AKAP12 AKIRIN1 AKT3 ALCAM AMFR ANKRD27 ANKRD30A ANKRD44 AP2B1 AQP3 ARFGAP3
ARFGEF1 ARFGEF2 ARFGEF3 ARHGAP1 ARHGAP17 ARHGAP26 ARHGEF28 ARID2 ARIH1 ASPHD1 ATOSA ATP11B ATP2A2 ATP9B ATXN1 AVL9 BAIAP2L1 BAZ1A BCAS3 BCAT1 BCL3 BCLAF3 BIRC6 BMERB1 BMP2K
BMP6 BMPR1B BRAF CA12 CACNA1D CACNA2D1 CAMK1D CAPN2 CAPN5 CARS1 CATSPERB CBFA2T2 CCDC68 CCDC92 CCNT2 CD2AP CFH CFLAR CHGB CHKA CIAO1 CLIP1 CLSTN1 CNKSR3 CNOT2
CNTNAP3 CNTNAP3B COL4A3 CP CPLANE1 CPPED1 CREB3L2 CREBBP CRIM1 CST1 CSTPP1 CTNNB1 CTTNBP2NL CUL3 CUX1 CYFIP1 CYP20A1 CYP24A1 CYSTM1 DCAF10 DCP1A DDHD1 DENND1A DENND5B DGKD
DIP2A DOCK4 DOCK5 DSCAML1 DTNB DUSP16 ECE1 EEF2 EFNA5 EHBP1 EIF2S3 EIF3B EIF4B EIF4G3 EIF5B ELF2 ELF3 EML4 ENAH ENSA EP300 EPHX1 EPS8 ERC1 ERC2
ERN1 EWSR1 EXOC5 EXOC6 EXT1 EZR FAM107B FAM168B FAM193A FARP2 FBXL17 FBXL2 FBXL20 FBXO11 FBXW11 FBXW7 FCGBP FEZ2 FGFR1 FGG FILIP1 FLVCR1 FNDC3A FNDC3B FOCAD
FOXJ3 GAB2 GALNT15 GAREM1 GEN1 GFPT1 GLIS3 GNB1 GOLGA4 GOLGB1 GOLPH3 GOSR1 GPCPD1 GPD2 GRAMD1A GSE1 GSK3B GSR GTF3C2 HEATR5A HECTD1 HERC2 HIP1 HKDC1 HM13
HSP90B1 HSPA9 IBTK IDE IGFBP3 IGFBP4 IL15 ING5 INO80D INPP4B IQCJ-SCHIP1 IRAK2 IREB2 IRS1 ITFG1 ITFG2 ITGA3 ITGB4 ITGB5 ITM2C JAZF1 KAT6B KDM6A KIAA1217 KIF1C
KIF21A KIFC3 KLF7 KLHL5 KMT2C KMT5B KYNU LANCL1 LGR4 LHFPL2 LINGO2 LITAF LMAN2 LOC102724023 LONP2 LPCAT3 LPGAT1 LRMDA LRP1B LRPPRC LTBP4 LTBR MACROH2A1 MAP1B MAP2K4
MAP3K20 MAP4K3 MAPK8 MAVS MB21D2 MED13L MED15 METTL2A MGA MLEC MMAB MMD MORF4L1 MORF4L2 MTHFD1L MTMR12 MTUS1 MUC5AC MUC5B MYADM MYO1D MYO6 MYO9A MYRF N4BP2L2
NBEAL1 NCOA2 NCOA7 NEB NECTIN2 NETO2 NFX1 NFXL1 NINL NLN NOL4L NOSTRIN NR1D2 NR4A1 NR4A2 NRG1 NRP1 NTN4 NUFIP2 NUP98 NVL OPHN1 OSBPL9 PABPC1 PAIP2
PAPPA PARP4 PATJ PCDH9 PCDHB16 PCED1B PCNX4 PDE1C PDE7A PDE8B PDK4 PDPR PDZD8 PER2 PEX14 PGRMC2 PHC3 PHF21A PHLDB2 PIP5K1A PLA2G4A PLAUR PLD5 PLEKHA1 PLEKHA5
PLEKHH2 PM20D1 PMEPA1 PPFIA1 PPIP5K2 PPP1R13B PRDM4 PRKCA PRKRA PROS1 PRPF3 PSMD5 PSME4 PTBP3 PTK2 PTP4A1 PTPN2 PTPRA PTPRF PTPRK PUM1 PYGL RAB1A RAB2A RAB3GAP1
RAB6A RAB7A RABL3 RALGAPA2 RALGPS2 RAP1B RAP1GAP2 RASEF RBM39 REEP3 REV3L RHEB RHOBTB1 RHPN2 RIN2 RNASE3 RNF145 RNF170 RNF19A RNF213 RNF217 RPGR RPL13A RPL18 RPL28
RPL37A RPS11 RPS16 RPS2 RPS5 RPS6 RPS7 RPSA RRBP1 RSRC2 SAMD4A SASH1 SCAMP2 SCAMP3 SDCCAG8 SEC23A SEC23IP SEC63 SELENOI SEPTIN6 SEPTIN9 SETBP1 SETD2 SETD5 SGPL1
SH3D19 SHANK2 SHLD2 SIRT2 SKIL SLA2 SLC20A2 SLC23A1 SLC2A3 SLC33A1 SLC35F3 SLC35F5 SLC4A7 SLC7A11 SLIT3 SMAD2 SMARCA1 SMIM14 SMOC1 SNAP25 SND1 SNX1 SP100 SPAG9 SPG11
SPNS1 SREBF2 SRGAP1 SRP54 SRSF4 SSH1 STAU1 STOM STRN SVIL SYNGAP1 SYNRG SYT17 TACC2 TANC1 TANC2 TAOK1 TAPBP TBC1D14 TBC1D8 TBL1XR1 TCAF1 TCF25 TCP11L1 TECPR2
TFPI TGFBR2 TGM2 THSD4 THSD7A TIPARP TLK1 TMC5 TMEM65 TMOD3 TMTC2 TP53 TP63 TPD52 TPM4 TPP2 TRAF3 TRAM1 TRAPPC9 TRIP4 TRPC4AP TRPM7 TSG101 TSKU TSPAN14
TSTD2 TTC39B TTC39C TTLL6 TUFM UBA52 UBAP1 UBE2B UBE2D2 UBE2G1 UBR5 ULK2 UNC13A UNC13B USP15 USP36 USP53 USPL1 UTP4 UTRN VDAC1 VPS13D VPS50 VPS54 WAPL
WASF2 WDR72 WWP1 XRN1 XRN2 YAF2 YARS1 YIPF4 YWHAZ ZBTB20 ZCCHC7 ZDHHC17 ZFAND6 ZFC3H1 ZFP36L1 ZMYM2 ZNF148 ZNF207 ZNF33A ZNF33B ZNF518A ZNF592 ZNF704 ZSWIM5

Down-regulated or lower (499):
BICDL1, PDE7B, CWC27, MDN1, SMC3, AHNAK2, ZC3H3, TBC1D22A, TRA2B, ELOVL5, PTMS, UBE2M, UBAC2, DDB2, CCT5, BAZ1B, CEP128, NAMPT, TUBA1B, MEGF9, CENPP, PRR11, IPO9, KRT7, MAP3K1,
NOP2, IMMP2L, SRPK1, TNFRSF1A, ARHGAP11B, TBC1D5, ZMYND8, DOCK8, FAT1, XPO1, MARCHF6, SUGP2, RNGTT, BRD8, SRBD1, BFAR, TESC, HOOK3, HSD17B4, SEMA3C, RNF13, EIF5AL1, HACD3, FLNB, UBE2R2,
NDUFS6, SAMD4B, CRK, EGFR, VPS13A, VTI1A, S100A6, RPN2, PTMA, RPLP2, AOPEP, ARB2A, VIRMA, NRF1, FANCA, AKR1C1, BASP1, TGOLN2, VEZT, PLCXD3, ITGA6, CLU, KPNA6, BDP1, KRT81,
WWOX, DIS3L, PDIA6, LDHA, OSMR, PDSS2, PCNX2, ABTB3, KATNBL1, MAP3K13, BRD4, PHB2, RAD51B, FTL, CASTOR2, TOP6BL, LGALS1, SF3B1, TRIM25, NUSAP1, ASXL2, PPIG, PLEC, S100A4, EPHA2,
HDAC8, WDR44, NUP160, GCLM, MAP2K5, CAMKMT, MKI67, MELK, ATAD2B, CTNNA1, TOP2A, PKP4, CEP83, RPTOR, FIGN, KRT18, UBR4, CALM2, FN1, SNX24, WAC, FMNL2, PRDX1, TTLL10, ARHGAP35,
RPL23A, FTH1, NRCAM, PMM2, ADGRG6, HNRNPH1, JUP, CTPS1, PRKACB, C2CD3, DNMT1, CLTC, UBASH3B, RFX7, TUBB, SLC19A1, KANSL1, KNL1, CTSD, ARHGAP18, CAPNS1, IQGAP2, NR6A1, IQSEC2, TUBB4B,
SLC7A5, RELCH, NCOA3, SERF2, GIT2, ORMDL2, MICU2, COASY, PROC, SCN8A, PPP2R2C, SGO2, SLC35B4, B4GALT5, ATRAID, DHRS3, KDELR1, MARK2, CEMIP2, MBNL1, UBE2K, ECT2, MCM4, MPRIP, SYNCRIP,
PUM2, AKR1B10, PFN1, TALDO1, CHCHD3, PCYOX1, NFE2L1, GPRC5A, PHACTR4, ANLN, NQO1, COL4A6, HSPA4, MPG, PARD3, IGF2BP3, PHB1, GINS1, ATIC, MAU2, AHCYL1, MIS18BP1, NSD3, ZMYND11, SAE1,
HIF1A, GTF2IRD1, CARMIL1, URI1, ANTXR1, CHURC1-FNTB, ZNFX1, RPLP1, NRIP1, PHGDH, ZNF367, MUSK, TAF15, MGST1, NCAPD2, ALDH3A1, NAA50, GCLC, CEACAM6, CRTC3, TMEM245, ATP1B1, SQSTM1, PLEKHA7, AVPI1,
AKR1C2, ASH1L, PDE10A, DROSHA, MSH2, B4GALT4, S100A11, CDK12, TRIM28, TXNRD1, SPC25, TPR, PWP1, EIF4G1, FARS2, SLC25A12, KDM2A, CSE1L, RPS19, SPECC1, PDE4B, ZRANB3, RBFOX3, PLOD2, VPS13C,
CLPTM1, GLI2, GPS1, EFTUD2, DDAH1, PA2G4, DIAPH2, PTGR1, NLGN4Y, NARS2, CENPF, PCGF6, BRCA1, FRMD3, KRT8, RRM2, LRP8, RBMS1, PCM1, SUZ12, NIPBL, DHDDS, FLNA, MYCBP2, HLCS,
HAT1, POLK, MRTFB, PRMT3, PDE4D, GNPDA1, GXYLT1, LIMCH1, PPP3CA, NUMA1, KLHL42, HMMR, COPA, FANCC, SLC1A5, MRTFA, POLA1, TMPO, CSDE1, YWHAB, ASPM, EXOC4, VCP, UBE2H, CANT1,
UBB, SSH2, SMYD3, RAB10, VTA1, ANXA1, NUP205, FTO, SMYD4, GGA3, PRC1, SEPTIN7, SHMT1, PPP2R5E, ARID1B, KNTC1, PRRC2B, MDM4, RORA, PCLO, TPX2, CCND3, TNRC18, TRAPPC12, TBC1D19,
PKM, H2AC6, CHST11, ZNRF3, METAP2, GPATCH8, RPS6KC1, NRDC, RHOC, PAK4, LOC112694756, STX8, WDR62, PTPRJ, SBNO1, NCAPG2, TMCC1, COX8A, PRKDC, AKR1B1, WDHD1, RARB, METTL15, KATNAL1, FAM222B,
LDLRAD3, MYO1E, TPI1, EIF3D, USP47, PTGES3, DYNC1H1, FAM168A, JAG1, UQCRH, HECTD4, CD81, KIF2A, TXN2, ABCC2, CALR, UTP20, ANP32B, IPO7, FOXK1, BRI3BP, FANCI, CEP152, ANKFY1, ALDH1A1,
FDXR, FDPS, THADA, MRPL13, CMSS1, BCL2L1, H3-3B, AHI1, TCF12, STIL, VPS13B, COMMD10, SPIDR, PKN2, STIM1, RBBP8, AAK1, NEBL, SIPA1L3, NBEA, ERRFI1, COMMD1, PPT1, ANXA2, THRB,
AP1G1, ZFP36L2, CPEB3, RUVBL2, HSD17B10, RBPMS, INVS, UBL4A, SLC4A2, FAM120C, SLC5A6, PSMA7, DHX15, HNRNPUL1, ANP32A, CLEC16A, WWC1, JPT1, RPL32, PACSIN2, KIF18A, SIK3, KRT19, SCRN1, COG8,
KARS1, RBMS2, ATAD2, ST3GAL2, SCLT1, HADHA, GALNT11, ABCC1, PRRC2C, GAPDH, VASP, BRIP1, LARP4B, KLF3, HSPA5, UGDH, ASAP1, GANAB, FAM174B, ITSN2, ARMH3, RBM47, IGF2BP1, ACTN4, LAMC1,
ENO1, BUB1, MYL6, MYOF, RAD18, PDE3A, CREB1, KMT2A, POLG2, HSP90AA1, ANKIB1, KTN1, CADM1, DNAJC5, S100A10, AAGAB, NR3C1, ARHGAP24, NFIA, HSDL2, CENPE, LURAP1L, CELSR1, EREG, IRF3,
SLC2A1, GRB2, HSP90AB1, GPX2, TPM2, SFXN5, PPP6R3, VPS72, DHX57, FOXK2, ZNF254, TAOK3, PPHLN1, PLOD1, NCAPG, COQ8B, PPP3CB, LDHB, SLC3A2, SPTBN1, DLGAP3, CD44, UBTF, TNS4
